Organism: Mus musculus
Source: Enrichr library RNAseq Automatic GEO Signatures Mouse
Set type: genes differentially expressed between conditions of a GEO RNA-seq study

Up-regulated or higher (250):
Abcb4, Abcc5, Acot11, Acp5, Adam8, Adamts14, Adcy3, Adcy7, Adgrl2, Adss1, Agap3, Ahnak2, Ak8, Akr1b8, Alcam, Angpt2, Ank, Ankdd1a, Ankrd13b, Ano8, Aopep, Aplnr, Arhgap10, Arhgap39, Arhgap6,
Arl11, Asph, Atosa, Atp1a3, Atp6v0d2, Rad54l, Bgn, Birc5, Blnk, Brca1, Bsn, Bub1, Cadm1, Capn5, Ccn5, Ccnd1, Cd72, Cd9, Cdc14b, Cdca7l, Cdca8, Cdk15, Cdk18, Cenpe, Chn2,
Chtf18, Cilp, Cip2a, Ckb, Clec12a, Clip2, Clspn, Col8a1, Creg2, Cstf2, Ctc1, Ctsk, D630003M21Rik, Dact3, Dagla, Daglb, Dcstamp, Dhcr7, Cit, Diaph3, Dlg3, Dnajb14, Dnmt1, Dnmt3a, Dock2,
Dock8, Dop1b, Dpep2, Dynlt3, E2f1, E2f8, Ednra, Efr3b, Endod1, Ercc4, Eya4, F7, Fam78b, Fbln7, Fgd4, Fgf13, Fhl2, Fmn1, Fmnl3, Foxc2, Fzd7, Gabbr2, Galc, Galnt7, Galnt9,
Gamt, Gask1b, Glg1, Gnb4, Gpr137b, Gpr155, Grk3, Gtpbp2, Gusb, Heatr5a, Heyl, Hmcn2, Hmg20b, Hspb7, Htr2b, Iffo1, Igf2r, Il27ra, Il7r, Incenp, Inppl1, Ints1, Irag2, Itgax, Itgb5,
Itgbl1, Kcnn4, Kctd12b, Kif20b, Kif3c, Kit, Kmt5c, Knstrn, Ksr2, Lair1, Ldlrap1, Lmf1, Lpl, Lztr1, Mamdc2, Map2, Marveld1, Matk, Mfge8, Mfhas1, Mgp, Mical1, Mical2, Mier2, Mink1,
Mitf, Mmgt2, Mmp12, Mrc2, Mrgpre, Mtss1, Mybl2, Myo1e, Myof, Nav2, Nck2, Nckap1l, Nes, Nfkbid, Nol4l, Npas4, Nuak2, Olfm2, Osbpl3, Otud1, Pacc1, Palld, Paqr7, Pcdh7, Pdgfb,
Pgm5, Phka2, Pik3cb, Pak1, Plekha6, Plekhm3, Plp2, Plxdc1, Plxnd1, Pole, Ppargc1b, Prune2, Ptchd1, Ptpra, Ptprs, Qpct, R3hdm1, Rad51ap1, Rasa1, Rasgrp3, Rassf8, Reep4, Rgs18, Rilp, Rin2,
Rnf128, Rnf26, Rps6ka2, Sdc1, Sel1l3, Serpinb9b, Sez6l2, Sh3kbp1, Slamf9, Slc25a13, Slc27a1, Slc39a11, Slc6a8, Slc9a4, Slc9b2, Slc9d1, Smc4, Sox4, Spag5, Specc1, Speg, Spg11, St8sia4, Stac2, Stap1,
Stil, Stmn1, Stra6l, Stxbp5, Synj2, Tacc3, Taok3, Tbc1d31, Tgfbr1, Thbs2, Tlr8, Tm6sf1, Tmem144, Tmem165, Tmx4, Trim29, Ttk, Ulbp1, Vipas39, Vsig8, Wdr11, Wfs1, Xpr1, Zfyve28, Zranb3

Down-regulated or lower (250):
Ca3, Efna5, Mctp2, Akt2, Oasl2, Stmn2, Phf11d, Rigi, Ms4a8a, Ifitm3, Blzf1, Gda, Timd4, Krt80, Relt, Rab1a, Ccdc127, Ly6c2, Cfb, Sp100, Trim30b, Vat1l, Retn, Foxred1, Ssr3,
Pcx, Gvin3, Sema4f, Nvl, Fcna, Nnmt, Cd33, Irf7, Adrb3, Irgm1, Ezr, Ccdc80, Gnat3, Col4a6, C1rl, Lrp2, Ccl24, Hrh2, Irgm2, Parp9, Rab32, Faim2, Ccl12, Dtx3l, Msantd3,
Fcor, Cmpk2, Rbm34, Klrk1, Zmynd19, Ltb, Adar, Wasf1, Egln3, Csf3r, Tgm1, Sarnp, Aacs, Slc16a6, Rtn1, Ifrd2, Cfd, Ddr1, Dmkn, Dmrt2, Steap2, Suclg2, Gpat3, Pdha1, Ngdn,
Ccr1, Tars1, Cxadr, Cyp4f18, Batf, Klf6, Carhsp1, Siglech, Clic6, Spin1, P2ry13, Emilin2, Ifi35, Pla2g2d, Mitd1, Zbp1, Btc, Opcml, Kmo, Lsr, Pmaip1, Acat1, Srm, Tgs1, Abat,
Fcgr2b, Pck1, Wfdc17, Trim30a, Plcxd2, Tlr9, Clec2i, Adgrg2, Raf1, Thrsp, Rasl10b, Pus7, Rrp15, Gm12250, Gpc3, Chi3l1, Tor1aip1, Oas2, Gm10053, Cycs, Cyb5a, Rab27a, Mrm3, Nfe2l3, Klra2, Ednrb,
Mybpc2, Cd274, Ifi206, Met, Gpr39, 2310057M21Rik, Sfrp2, Gpam, Gmfg, Seh1l, Dbt, Cd209b, Padi4, Ssb, Nt5c3, Ogfr, Spic, Oat, Ifi47, Bnip3, Stk26, Cyp2e1, Ms4a4a, Pilrb1, Cd300lf,
Adamtsl1, Hnrnpa3, Atg3, Fkbp5, Tmem154, Treml2, Rasgrp4, Tlr5, Zcchc3, Slfn1, Gnai1, Il13ra1, Ldhd, Slc39a4, Scamp1, Ephx2, Ifi213, Slc23a4, Ube2q2, Apoc1, Cebpz, Cd38, Lcn2, Cd209g, Cd163,
Vmn1r-ps128, Saa3, Cd209a, Ptgis, Fgf2, Rassf5, Clec10a, Sdad1, Eif2s2, Mphosph10, Ifi27l2a, Mmp9, Cd209d, Xpo5, Mcemp1, Sub1, Elovl6, Eif2s3x, Cd2ap, Max, Rab18, Retnlg, Kras, Xpnpep2, Lilra6,
Acaca, Nt5e, Lgals9, Gapt, Derl1, Pygl, Ggct, Susd1, Hcar2, Acat2, Aldh6a1, Hspbap1, Aoah, Cfp, Ddx24, Cxcl12, Gstp1, Gjb3, Emg1, Arhgef37, Gtpbp6, Lgals12, Iigp1c, Grem2, Fitm2,
Clec4n, Cbr2, Eny2, Arf2, Ctps1, Enpp2, Sytl2, Ifitm6, Xbp1, Sell, Cyb561, Lgals2, Ly6e, Vegfd, Esf1, Folh1, Net1, Gsr, Lvrn, Ripor2, Il16, Ifi209, Tenm3, Hp

Set: Obese Adipocyte GSE138242 1
Study: GSE138242
